Organism: Homo sapiens
Source: Enrichr library LINCS L1000 Chem Pert
Set type: genes differentially expressed after treatment with a drug or compound
Resource: https://clue.io/

Up-regulated or higher (65):
- CHMP6 (charged multivesicular body protein 6)
- FOLH1 (folate hydrolase 1)
- RFPL2 (ret finger protein like 2)
- CPNE6 (copine 6)
- GPRASP3 (G protein-coupled receptor associated sorting protein family member 3)
- AKT1 (AKT serine/threonine kinase 1)
- CHD9 (chromodomain helicase DNA binding protein 9)
- SLC30A10 (solute carrier family 30 member 10)
- SNAPC3 (small nuclear RNA activating complex polypeptide 3)
- ADCK2 (aarF domain containing kinase 2)
- CAPNS1 (calpain small subunit 1)
- SLC38A6 (solute carrier family 38 member 6)
- APEH (acylaminoacyl-peptide hydrolase)
- SSTR3 (somatostatin receptor 3)
- PLXDC1 (plexin domain containing 1)
- GM2A (ganglioside GM2 activator)
- PNLIPRP2 (pancreatic lipase related protein 2 (gene/pseudogene))
- NFKBIA (NFKB inhibitor alpha)
- SRPK3 (SRSF protein kinase 3)
- DDX27 (DEAD-box helicase 27)
- ITGB3 (integrin subunit beta 3)
- SIKE1 (suppressor of IKBKE 1)
- DTNB (dystrobrevin beta)
- SLC22A1 (solute carrier family 22 member 1)
- RPA1 (replication protein A1)
- RNASEH2A (ribonuclease H2 subunit A)
- PLS3 (plastin 3)
- HES1 (hes family bHLH transcription factor 1)
- SRC (SRC proto-oncogene, non-receptor tyrosine kinase)
- DKC1 (dyskerin pseudouridine synthase 1)
- PLP1 (proteolipid protein 1)
- HOOK2 (hook microtubule tethering protein 2)
- SOX11 (SRY-box transcription factor 11)
- PPP1R14B (protein phosphatase 1 regulatory inhibitor subunit 14B)
- SPPL2B (signal peptide peptidase like 2B)
- SLC3A2 (solute carrier family 3 member 2)
- SQLE (squalene epoxidase)
- NPEPL1 (aminopeptidase like 1)
- AGK (acylglycerol kinase)
- HCG4B (HLA complex group 4B)
- ASMT (acetylserotonin O-methyltransferase)
- RFX5 (regulatory factor X5)
- NPR2 (natriuretic peptide receptor 2)
- PSMG1 (proteasome assembly chaperone 1)
- PPP2R5D (protein phosphatase 2 regulatory subunit B'delta)
- PLSCR2 (phospholipid scramblase 2)
- RPL18 (ribosomal protein L18)
- PLSCR4 (phospholipid scramblase 4)
- B4GALT7 (beta-1,4-galactosyltransferase 7)
- PKLR (pyruvate kinase L/R)
- SPINK2 (serine peptidase inhibitor Kazal type 2)
- IFNA2 (interferon alpha 2)
- RREB1 (ras responsive element binding protein 1)
- CASP10 (caspase 10)
- CEP85 (centrosomal protein 85)
- RIMS2 (regulating synaptic membrane exocytosis 2)
- EED (embryonic ectoderm development)
- PODXL (podocalyxin like)
- RFX1 (regulatory factor X1)
- SLC29A1 (solute carrier family 29 member 1 (Augustine blood group))
- PLXNA1 (plexin A1)
- POLR3F (RNA polymerase III subunit F)
- NR2F6 (nuclear receptor subfamily 2 group F member 6)
- SRGN (serglycin)
- SLC38A7 (solute carrier family 38 member 7)

Down-regulated or lower (23):
ADAMTS8, ALG12, ARID4B, CALR, CEND1, CXCR1, CYP2A7, DGCR6L, DOCK6, DPYSL4, DTNA, DTX3, HAVCR1, HGF, HTR5A, MAP2K2, MSX1, MTMR7, NBR1, NCR3, NUP93, PCMT1, PRPF4

Gene set: CPC009 VCAP 24H-compound 58-10.0
